# Methotrexate DB00563 human GSE11440 sample 3072

Organism: Homo sapiens
Source: Enrichr library Drug Perturbations from GEO
Set type: genes differentially expressed after treatment with a drug or compound
Resource: http://www.ncbi.nlm.nih.gov/geo/

Up-regulated or higher (364):
ACTN4, ADRM1, AHSA1, ALDH1A1, ALYREF, AMD1, ANLN, ANP32A, ANP32B, ANXA13, ANXA4, AQP3, ARF4, ARHGAP18, ARPC1B, ARPC2, ARPP19, ATAD2, ATIC, ATP1B3, ATP6AP1, ATP6V0B, AURKA, B2M, BANF1,
BCAP31, BRCC3, BST2, BUB1B, C11orf58, C12orf75, C19orf33, C1QBP, CBFB, CCT2, CCT3, CCT6A, CD164, CD24, CDCA7, CDH1, CDK1, CDKN2A, CEACAM6, CENPW, CETN2, CHCHD3, CHORDC1, CIAO2A, CKS1B,
CKS2, COPS5, COX5A, COX6C, CRABP2, CRYBG1, CSE1L, CTNNAL1, CTPS1, CTSH, CYC1, CYFIP1, DCAF6, DCTPP1, DDX18, DDX21, DDX39A, DERL1, DHX15, DKC1, DNAJA1, DSCC1, DYNLL1, DYNLRB1, EEF1D,
EIF2S2, EIF3E, EIF3H, EIF3J, EIF4A3, EIF6, ELOC, EMC4, ENC1, ENOPH1, EOLA1, EOLA2, EREG, ESRP1, ETFA, EZH2, F8A1, FABP5, FAM91A1, FANCI, FAU, FBL, FEN1, FMR1, FUNDC2,
GCNT3, GDI2, GGCT, GINS1, GMDS, GNL3, GOT2, GPX1, GTF3A, GTF3C6, H2AZ1, H3-3B, HACD3, HAUS7, HDAC1, HDAC2, HEBP2, HEXB, HLA-A, HLA-B, HLA-C, HLA-F, HLA-G, HLA-J, HMGB3,
HMGN1, HMGN2, HMGN3, HNRNPA3, HNRNPK, HNRNPUL2-BSCL2, HPRT1, HSP90AA1, HSP90AB1, HSPA1B, HSPA8, HSPE1, HSPH1, IARS1, IDH3G, IER3, IFI27, IFI6, IFITM1, IFITM2, IFITM3, IFNGR1, IMPA1, INTS13, IPO7,
IRAK1, ISG15, JPT1, KARS1, KIF5B, KLK11, KLK6, KNSTRN, KRT18, KRT19, KRT20, KRT8, LACTB2, LAMP1, LAP3, LAPTM4B, LBR, LCN2, LDHB, LGALS3BP, LGALS4, LRATD2, LSM7, LY6E, LYPLA1,
LYSMD2, LYZ, MAD2L1, MAL2, MAPK6, MAPRE1, MCM7, MELK, MEST, MIR1244-3, MMGT1, MMP7, MORF4, MORF4L1, MRPL13, MRPL15, MRPL16, MRPL17, MRPL18, MRPL27, MRPL42, MRPS21, MRPS23, MRPS33, MRPS35,
MT-CO2, MT1E, MT1HL1, MT2A, MTHFD1, MTMR1, MUC13, MYL12B, MYO5C, NAE1, NCAPG2, NDUFAB1, NDUFB2, NDUFB9, NELFCD, NGRN, NIPA2, NMB, NMI, NOP10, NOP58, NPTN, NSA2, NUDT4, NUP35,
NUSAP1, OIP5, PABIR2, PABPC1, PABPC3, PABPC4, PAICS, PCBD1, PCLAF, PCNA, PDIA4, PFDN2, PHB1, PIGP, PITPNB, PLP2, PLS1, PLSCR1, PNPT1, PNRC2, POLR2K, PPIB, PPIF, PRC1, PRMT1,
PROM1, PRPS1, PRR13, PRSS2, PSMA1, PSMA4, PSMA7, PSMB8, PSMC3, PSME1, PSME2, PTDSS1, PTGES3, PTMA, PTMAP5, PTPRK, PTS, PTTG1IP, RAB11A, RAB5IF, RAD21, RAN, RANBP1, RBMX, RCC2,
REPIN1, RFK, RNF139, RPF2, RPL10, RPL30, RPL4, RPL7L1, RPL8, RPN1, RPN2, RPS27L, RPS6, RRM1, RRM2, RRS1, RUVBL2, SACK1D, SBDS, SEC11A, SELENOS, SELENOW, SERF2, SERPINA1, SERPINB1,
SETP4, SF3B5, SFN, SIGMAR1, SINHCAF, SLC1A1, SLC25A32, SLC7A5, SLIRP, SMCO4, SNHG6, SNRPA1, SNX3, SOD1, SORD, SPCS1, SRP14, SRSF2, SRSF3, SSB, SSBP1, SSR4, STIP1, SUMO2, SYNCRIP,
TAF1D, TAGLN2, TATDN1, TM4SF4, TMEM54, TOMM5, TOP1, TPD52L2, TPX2, TRMT11, TRMT5, TSG101, TSPAN8, TUBA1B, TUBA1C, TUBA4A, TUBB, TUBB4B, TXNIP, UBB, UBE2C, UBE2N, UBE2S, UBE2T, UCHL3,
UFC1, UHRF1, VAMP7, VBP1, VDAC1, VMA21, WAC-AS1, YBX1, YWHAB, YWHAZ, ZMPSTE24, ZNF706, ZWILCH, ZWINT

Down-regulated or lower (236):
RPL10A, SNRPD2, KIAA1191, P4HB, COX5B, AKR1C3, DSTN, IARS2, CAV2, OCIAD2, COX6B1, RPS14P3, ECHS1, SMIM26, ATP5ME, TSPAN1, LASP1, TAF7, RPLP0P6, NDUFS6, COTL1, TMED7, TRIM28, TSC22D1, PODXL,
SHOC2, HADHB, H3P6, MRPL33, C12orf57, ATP5MK, NDUFV2, ATP5PF, SNRPB, EIF3A, SSR2, ZDHHC16, ALDH3A2, UBA2, RAB25, RPS29, LOC728825, CLPTM1L, CAPN2, GUK1, RPL36A, MT-CO3, NEAT1, DDOST, WDR54,
TPT1, RPL3, RGS2, SARAF, SPINK1, COXFA4, YWHAQ, EEF1B2, RABAC1, ALDOA, PRAG1, RPS27A, MRPS30, RPL37, RPL35A, ETFB, TYMS, ANXA2R, MSH3, ZNF511, LAPTM4A, RPL7A, BCCIP, S100A4, HEBP1,
H2BC12, PLOD2, EEF2, UQCRH, MTHFD2, IGFBP7, ANXA5, RPS18, EIF2S3, RPL41, LTA4H, MT-CO1, SFXN3, ID2, EIF1AX, ABLIM1, AP2M1, SLC39A10, LPIN2, HIF1A, EEF1A2, TMSB4X, RPS16, MRPL3, OSTC,
CYP3A5, MXI1, UPF2, SMNDC1, CCNI, EPB41L4A-AS1, ACTG1, SLK, CLDN2, TMSB10, ADAM9, S100A11, MRPL36, CRIP2, PPP1CB, EEF1G, PPP1R1B, HNRNPA1P10, CHMP2A, MSN, PSMD2, SLC25A6, TOMM7, NME7, HAPLN1,
FXYD5, SYT13, GLRX3, ARMCX6, RPS21, FDFT1, RPS7, PGAM1, UQCR10, RPA3, HMGCS1, PRDX5, TCEAL4, DHX32, ZCCHC9, EIF2A, TMEM258, RPS3A, EDIL3, RPS23, RPLP0, CTSB, USP14, RPS27, ZDHHC6,
RPS9, XRCC4, SH3YL1, PAM, DKK1, PHB2, ALDH3A1, CD55, S100A16, ATF4, HERPUD1, CALB2, CMBL, ATP5MJ, ANKRD27, CKB, SEC61G, GAPDH, RPS4X, FTH1P5, NDUFB5, MRPL53, RPL13, ACADM, PSMD11,
RPL34, CD59, SHTN1, RPSA, PTTG1, CKMT2-AS1, FBXO25, RPL12, AFG3L2, AKR1B10, RBBP7, FXYD3, ATP1B1, MDH1, COPB1, ID1, UQCRFS1, SPINT2, VDAC3, CAV1, OAT, GSTO1, MTIF2, TRMT112, AKR1C1,
RAB1A, AGPAT5, SRP9, ITM2B, PDIA6, AP2S1, TWSG1, DAP, RPL23, EIF1, CRIP1, EPHX1, TOMM20, FTL, RPL5, PGM1, CCNG1, PCBP1, YES1, HPCAL1, OST4, TM9SF3, DHFR, CD99, CAPNS1,
RPL11, MORC4, TMEM167A, RPS2, UFD1, DGCR6L, BZW2, TSPAN13, GPI, ATRAID, RPS25

Study: GSE11440
